ketotifen-3200
Homo sapiens, Harmonizome dataset CMAP Signatures of Differentially Expressed Genes for Small Molecules

Set type: small molecule perturbation
Association: gene-small molecule associations by differential expression of gene following small molecule perturbation
Measurement: gene expression by microarray

Increased expression (99):
ABCA1 ABCA7 ABCC3 ADAM19 ADCY2 ADH1B AGFG2 ALDOB AMOT ARHGEF11 ARSD ATF5 BCL11A BPY2 C1orf105 CASKIN2 CCDC134 CCDC71 CCR1 CD160 CD79B CD93 CDK18 CEACAM3 CFHR4
CIB2 COL2A1 CREBZF CYLD CYP3A5 DCN DLX4 F2RL3 FAABTP FCGR2C FCGR3B FGF12 FKBP10 FXYD5 GPR153 GPR176 GRIN1 GSK3A GSTA4 HEPH ICAM1 ICMT IGHMBP2 IL1B INPP4A
MGAT2 MUC5AC MXD4 MYCN NIBAN1 NME5 NR2F1 NUP188 OSGIN1 OSMR PDE3A PHLDB1 PIGR PLEKHA2 POFUT1 POU2F2 PPP1R9A PPP2R5B PPP5C PRKCE PRPH PSD4 PTGDS RBM12B-AS1 RHO
RNF125 RPL23AP32 S100A2 SCHIP1 SIM2 SLC14A2 SLC24A2 SLC6A8 SLIT3 SPARC STK17A STRA6 STX2 TFR2 THAP9 TMLHE TPSG1 TRIB2 TSPAN2 TSPAN9 UPK2 WIPF1 ZIC3 ZNF518A

Decreased expression (99):
ABCC2, ACTG2, ADCY7, ALOX5AP, ANXA2P3, AOC2, ARHGDIB, ARHGEF17, ART1, BRAF, CAPRIN2, CDKN2D, CLIC2, CLSPN, CNR2, CORT, CRELD1, CSF1R, DCAF13, EDAR, ELOA2, EN2, ENO2, ENO3, EXOC6B,
F3, FAM131A, FAM186A, FBXO2, FBXO4, FGL1, FLT4, FOXI1, FURIN, GABRA2, GMPR, GPX1, GPX2, HCLS1, HERC6, HHAT, HOXC5, HSPA1L, IDI2-AS1, IL4R, JHY, KCNA6, KDM5C, KLF2, KLF3,
KRTAP2-4, KYAT1, LATS1, LCP1, LDHB, LHX1, LOC257152, LPAR4, LRRTM2, LYZ, MPO, MSI1, MTCP1, MUC3A, NAA80, NDE1, NEAT1, NPFFR1, NPIPB3, OAS3, OLFML2A, OVGP1, PIGN, PLA2G15, PTGES2,
PTPRU, RCAN3, REM1, RIGI, RNF122, RPL13P5, SH2D4A, SLC67A1-AS, SPRY2, SREK1IP1, SRGN, SSBP3, TAF15, THNSL1, TRPM4, TTC23, TUBA3C, VIM, WNT10B, XK, ZNF137P, ZNF227, ZNF230, ZNF324
